Set: NUP54
Species: Homo sapiens
Database: Harmonizome dataset CM4AI KOLF21J CRISPRi Gene Perturbation Atlas
Description: nucleoporin 54kDa. The nuclear envelope creates distinct nuclear and cytoplasmic compartments in eukaryotic cells. It consists of two concentric membranes perforated by nuclear pores, large protein complexes that form aqueous channels to regulate the flow of macromolecules between the nucleus and the cytoplasm. These complexes are composed of at least 100 different polypeptide subunits, many of which belong to the nucleoporin family. This gene encodes a member of the phe-gly (FG) repeat-containing nucleoporin subset. Multiple alternatively spliced transcript variants have been found for this gene. [provided by RefSeq, Jun 2013] (NCBI Entrez Gene Database, 53371)
Set type: gene perturbation
Association: gene-gene perturbation associations by differential expression of gene A following perturbation of gene B
Measurement: gene expression by RNA-seq

Increased expression (247):
ADAM21, TMEM169, HPSE, LRP10, EPHA8, ZNF630, CYP27A1, SLC15A1, RAB32, PAMR1, TSKU, POPDC1, PPP1R36, CASP9, ZNF665, MIEF2, SCN4B, SDS, GTF2IRD2B, TNMD, ANO1, RIC8A, DENND6B, ASNS, P4HA2,
NR4A1, TRIM3, RDX, EQTN, AGTR1, NFE2L1, DCAF4L1, LOX, NTRK2, ASB15, RXFP1, RAB9B, CD1C, CCDC88A, PROKR2, THAP11, LRRC8E, CYP2E1, NXPH3, PI15, RUNDC3A, CXCL2, ZNF799, ABCG5, GSG1,
PTGER2, CACNB2, USP50, KIAA2012, RLN1, FOXL2NB, TRIM47, GOLGA6L7, ESPN, ARSA, SPESP1, ZNF699, ZBTB42, B3GALT4, C8orf48, PDZD9, CPT1B, ASB14, TUBB8, TNFSF18, TAL2, MAGED4, TMEM278, RAG1, MCHR2,
FDXACB1, SEC62, ZNF195, ELOVL2, DRC10, NKX3-1, TMPRSS5, ASB4, ZNF441, BTBD6, SLC7A11, TOMM70, MAP2K5-DT, H4C11, GREP1, H3-7, H4C13, SPATA46, MINAR2, EOLA2, TEPSIN, GPAT3, NECTIN4, GPR37L1, SMTNL2,
HPR, CLEC3A, IRF4, RNASE4, GABRB2, TAS2R31, KBTBD11, MEP1B, P2RY6, TAS2R5, ZNF517, ICOSLG, HEMK1, NHLRC1, BHLHE41, ADORA2A, HSH2D, BEST1, ALG10B, CLDN20, CLDN22, CCR3, C1QTNF1, MC1R, BBS12,
GPR6, IFIH1, MANSC1, ZNF136, BRDT, CDC20B, ADCY7, KCNS1, C11orf96, CXCR2, MPND, FAM177B, NPFFR1, IL17REL, EBF4, PCDHGB7, BOLL, UNC119B, ALDH1L1, DOC2B, P2RX7, PMP2, WFIKKN1, NGF, TIGIT,
TTBK1, RAI1, MRPS16, RUMY3, THNSL1, IFI35, ERVV-1, EXD2, OPTC, PCDHAC1, FAM151B, GBX2, GDPGP1, FBXO15, PATL2, ZNF112, ADGRD2, MYO15A, VAV1, PPP1R14C, CNGB3, FBXO40, ZNF595, ILDR2, CTXN2,
ARHGEF37, TAAR1, ANKRD55, GDPD5, CDH17, UFSP1, PROK2, MAFK, ALDH1A2, NFE2, ISLR2, DIO1, WNT5B, KCNK17, TRAF3IP3, CASR, CYGB, EBI3, RAPGEF6, MMP21, SLC37A2, BRF2, BMP2, PTGS1, SHBG,
LOC102724877, ATRAID, NABP1, COL12A1, DNAJB2, PEX11B, TECRL, SLC51B, ASAH2, COL5A3, C4orf33, SLITRK3, POTEJ, RASL12, HTR4, PADI3, IER5L, PAOX, APCDD1L, GABRG1, ALOX15B, CEP70, NOVA1, SHTN1, MRFAP1L1,
GTPBP3, LOXL2, EEIG1, DNAAF5, PAIP2B, ZNF777, PDZK1, DYRK3, GALNT4, ARRDC3, OPA3, UCHL3, STX17, MBP, PIP4P2, GLMN, ACTR1A, METTL26, ZNF888, SARS1, THAP6, SEL1L

Decreased expression (162):
NIBAN2, ZNF737, POLR3D, SRSF8, ZNF215, CENPM, RAB26, FBXL7, PCNT, SYTL2, FOXB1, CHST14, DYRK1B, FBXO44, SLC22A17, PPP1R15A, NAGK, AARS2, TMT1A, DERL3, CKMT1B, PGBD2, ZNF266, SESN1, OLFML2A,
TMEM151B, SSTR1, PPP1R1C, SGCE, CNN3, CSNK1E, LZTFL1, CXCL1, BDNF, B3GALNT1, OVCH2, DNER, ZNF486, C9orf40, FMO1, GBGT1, TRPC5, RAG2, TNFRSF11B, KRABD3, CARS1, CNOT9, SELENOW, IFT70B, APOBEC3B,
ARMC3, UBXN6, QRICH2, ZNF18, PSMA6, MAD2L1BP, ZNF177, GPR160, PPP2R5B, RPS10, SNX22, ACP5, KCNAB1, HACL2, LTBR, LHFPL1, SVOPL, TBCC, GOLT1A, HS6ST2, MCF2, SCUBE3, C22orf15, NACAD, JAKMIP3,
OLFML1, PWWP2B, GHDC, KLHL3, PALM, PCP4, ZNF620, SCD5, CHRM2, NCOA6, GNB3, SBSPON, CHST4, PPFIA4, KHK, TET2, GALM, TWIST2, PEAK1, SAMSN1, PPFIBP2, PLCD3, NMI, IGSF10, GPR156,
MARCKS, MATN2, RFXANK, POFUT4, ZNF629, MLLT1, TMTC2, CEP41, POLE, ZDHHC12, HERC4, WNT2B, ZNF234, ABHD11, ANO8, PGM3, CHODL, SNRPD3, ZNF154, ZDHHC19, SDHAF2, SNRPG, COL23A1, RMND1, NUDT1,
ECH1, EYS, DRAM1, MIMS2, AHCYL1, SMPD4, IRF6, SYNJ1, DOCK10, BOC, SPMIP6, NPTX1, SYT3, SUSD1, NRBP2, ZNF723, YOD1, POPDC3, CYP4V2, C10orf143, MVK, PLPPR2, ALDOA, GRIP2, YIPF1,
LIPT1, AGA, GAS6, TMEM8B, FBXW12, SPP1, HCCS, ZNF571, MTF1, PTBP3, ZNF551, FGF2
